# MAGOHB

Organism: Homo sapiens
Source: CM4AI KOLF21J CRISPRi Gene Perturbation Atlas, Harmonizome

Up-regulated genes (236):
CRHBP, AIFM2, RNF146, GPC3, GYS2, PDZRN3, ASMT, CFB, DYDC1, SLC38A3, GPR12, ETV3L, ARR3, DDX53, OR2AG2, ABHD15, GSG1, GRAPL, APBB1IP, GPR142, GPBAR1, MS4A5, KIF4B, GUCY1A1, GJD2,
APBA2, C2CD4B, ACSM5, SPEM1, EGR4, ZFYVE28, C22orf42, PON1, NAT14, MMEL1, ALDOB, DACH2, TM4SF4, TAS2R13, AQP1, DRD2, SETDB1, FUT6, TCP10L, EMX2, SYNPO, ITGB2, LOC112694756, PCDHA3, KDR,
GSTT2, DUOX1, DOK2, BHLHA15, ITIH2, ASF1A, MAB21L2, ENDOU, OR56B1, CELF3, ARMCX5-GPRASP2, MC5R, NLRP4, CELF6, BNIP5, FAM177B, PLA2G2C, SV2C, MEIS1, OPN5, OSR2, ALOX15, SCRIB, ARHGAP20, HPD,
UMPS, TACSTD2, CDKL3, ADAM20, ANKRD40CL, COL15A1, TACC2, VSIR, PDE11A, WT1, HRH1, COX5B, ORMDL3, BHLHE40, GNLY, RLN3, CYP3A4, CD247, PLAAT2, ZC3H8, SMPD1, PCDHAC2, SLAIN2, ZNF98, LRRC15,
GPR108, SLC35A5, SPOCK2, GBA3, C16orf96, C17orf58, KRT86, TMEM175, PTH1R, ZMPSTE24, CEACAM20, NDUFA10, SLC9A6, SMCO1, ZNF705A, MUC22, MYO16, BCL2L2, AGBL4, AIPL1, ADGRG7, ALG10, CCNB3, CTXND1, OR1C1,
RGPD6, SPEF1, OR13A1, GPR37L1, MARCHF1, GARNL3, EXOSC9, BEND2, PAK5, HEPACAM, CNFN, NDST4, SPATA46, TOMT, CFHR3, APEX1, TGM5, TNFRSF10B, SPEGNB, NEU4, GATA3, NPHP1, CRYGN, PCDHB10, WNT11,
SLC25A2, E2F7, AEBP1, FNDC7, IQCF2, RORC, PDCD1LG2, ABHD13, HIPK4, IZUMO3, JRKL, SLC6A17, AOC1, PDZD7, HAO2, SHCBP1L, ADAMTS16, ZNF831, FMOD, OR11G2, SERPINB11, PAG1, PLK5, ZC2HC1B, CDSN,
PIBF1, NHLRC4, PRTN3, THPO, KCNV1, RGL3, POM121L2, HAGH, F11, PPP1R3G, LTB, PRSS33, MXD1, PKD2L1, SPINT4, CNTNAP4, PRSS38, ZMYND10, ZACN, MARCHF5, MRLN, ZNF76, SLC22A24, GADD45GIP1, CCDC154,
CDCP2, RTL8B, SPTBN5, C3orf80, POLR2H, TCHP, CASK, ERVW-1, OXGR1, CIBAR2, OR1L6, OVOL1, MRAP, ATOH7, ASB15, MYEOV, TEKT5, SLC5A7, MAST4, HNF1A, FLI1, ARMH2, S100B, MKRN3, MYH6,
RGS21, AKNAD1, MOGAT3, MBD5, WDR93, WFDC13, TAS1R1, FGF7, ANKS4B, CATSPERH, CRYGA
